# ZDHHC8

Organism: Homo sapiens
Source: Harmonizome dataset CM4AI KOLF21J CRISPRi Gene Perturbation Atlas
Set type: gene perturbation
Association: gene-gene perturbation associations by differential expression of gene A following perturbation of gene B
Measurement: gene expression by RNA-seq

zinc finger, DHHC-type containing 8. This gene encodes a four transmembrane protein that is a member of the zinc finger DHHC domain-containing protein family. The encoded protein may function as a palmitoyltransferase. Defects in this gene may be associated with a susceptibility to schizophrenia. Alternate splicing of this gene results in multiple transcript variants. A pseudogene of this gene is found on chromosome 22.[provided by RefSeq, May 2010] (NCBI Entrez Gene Database, 29801)

Increased expression (240):
KLRC2, HORMAD1, UNC13C, NRAP, GJB1, LRRC55, SLC15A4, FETUB, OLIG2, OLFM4, MUSK, SSTR1, PCDHB9, SRMS, MYBPHL, PDE6A, SPOCK2, TXLNB, GPR52, SLC26A1, IL22RA1, CD209, NXPH3, FABP2, MFAP4,
ATOH7, CYP26A1, TSHZ1, THSD1, MYL7, FAM181B, SPAG8, BOLA2, FGF7, SCIN, IL2RA, CRYGN, SLC23A3, TCAF2, CACNG1, TDRD6, C9orf152, KCNE1, CRH, TTLL2, MEIKIN, MUC22, METTL21C, SLC6A19, TEX53,
PPP4R3B, H1-6, ELFN2, DDC, PTH1R, ZNF726, GPX5, TAS2R60, BDKRB1, MIOX, PLAAT4, CCN5, SMIM42, WASH8P, ANKRD42-DT, REELD1, H3C13, PEAK3, H2AC1, GSTT4, CFAP206, DNAAF8, FOXC2, TSPAN1, MEOX1,
TNFRSF19, CLDN2, PRB4, IL12RB1, CYP26C1, FPR1, P2RY6, ATP6V1B1, PLVAP, NHLRC1, TLR4, CCDC42, CNTN6, LTF, GPR84, GPR132, OR10AG1, SAMD11, RRBP1, MIA, GDF10, FOLR1, PRSS51, BTNL3, QNG1,
MAP3K19, TBC1D10C, PRM1, PLET1, FAM177B, ENTPD8, MUCL1, SLC13A5, TTLL10, PRKACG, HSPB2, HSF4, KRT13, HS3ST6, PMP2, VAX2, A3GALT2, ITGBL1, CCDC152, MYH8, VWA7, RGS4, LY6G6D, NKX6-1, SERPINB4,
KCNA5, FKBP1C, FOXS1, GSDMC, GSDMA, RGS8, SLC38A8, DAW1, SEC14L3, HELT, PCDH19, ANKS4B, KLK11, UTS2B, ITGB7, TF, DLX1, RRH, ANKRD2, CYP3A43, CDCP2, ANGPTL3, ANGPTL7, TGM6, SPNS3,
CLCA1, NPAS4, CLCNKA, SYTL4, KCNJ16, SLC7A4, DNAJC22, IRX4, NRSN1, WDFY4, GRM2, ACSM4, GPBAR1, LMO7, ARMCX6, RSAD2, NKTR, TLCD3B, MARVELD3, PIM3, DAGLA, SP140L, INSYN2B, GPANK1, ATP1B1,
MAGEE1, SLC30A6, SYN3, IFT27, PLAA, CCAR1, ST7L, BCL2L14, CHODL, OCRL, TMEM45B, MPL, BABAM1, TMEM88, ECE2, SLC49A3, DES, FOXP2, DNAH12, BCL6B, ASB14, FMN2, SPINK13, ARHGAP1, MYH10,
TMEM170A, RAB4B, UBIAD1, TMCO4, AIRIM, DGKI, B3GAT2, MACIR, ZFP64, COMMD5, OXTR, RDH11, ZDHHC23, EPS15, TMEM106B, DPYD, MBD1, CUL5, ATP5MC1, HAUS1, PSMD2, STAC3, MPV17L2, SLC8A2, DNTTIP1,
MEGF6, KBTBD6, LCOR, DLEU7, SSBP4, MYO1C, ZNF181, ID4, CYP27A1, PNPO, PMM1, METTL18, EFL1, PPIL1, TAPT1

Decreased expression (100):
- SMOC1 (SPARC related modular calcium binding 1)
- HACL2 (2-hydroxyacyl-CoA lyase 2)
- PCDHA1 (protocadherin alpha 1)
- PPM1K (protein phosphatase, Mg2+/Mn2+ dependent 1K)
- KRABD3 (KRAB domain containing 3)
- FRAT1 (FRAT regulator of Wnt signaling pathway 1)
- ZFP69 (ZFP69 zinc finger protein)
- KLHL31 (kelch like family member 31)
- LOXL4 (lysyl oxidase like 4)
- C2CD2L (C2CD2 like)
- C17orf78 (chromosome 17 open reading frame 78)
- CBLN3 (cerebellin 3 precursor)
- SLC22A11 (solute carrier family 22 member 11)
- SPINK1 (serine peptidase inhibitor Kazal type 1)
- RAI2 (retinoic acid induced 2)
- VCX (variable charge X-linked)
- TMC8 (transmembrane channel like 8)
- SPX (spexin hormone)
- MYO7A (myosin VIIA)
- GPR22 (G protein-coupled receptor 22)
- GJA5 (gap junction protein alpha 5)
- SGCG (sarcoglycan gamma)
- PCDHGA11 (protocadherin gamma subfamily A, 11)
- NPNT (nephronectin)
- SCIMP (SLP adaptor and CSK interacting membrane protein)
- SLC17A6 (solute carrier family 17 member 6)
- TNS1-AS1 (TNS1 antisense RNA 1)
- C17orf114 (chromosome 17 open reading frame 114)
- P2RX1 (purinergic receptor P2X 1)
- CDH15 (cadherin 15)
- VEGFD (vascular endothelial growth factor D)
- LRRIQ3 (leucine rich repeats and IQ motif containing 3)
- ZNF534 (zinc finger protein 534)
- CACNG2 (calcium voltage-gated channel auxiliary subunit gamma 2)
- OR56A3 (olfactory receptor family 56 subfamily A member 3)
- PLB1 (phospholipase B1)
- ITPKA (inositol-trisphosphate 3-kinase A)
- POU2F3 (POU class 2 homeobox 3)
- SYNM (synemin)
- RBP2 (retinol binding protein 2)
- ADAM28 (ADAM metallopeptidase domain 28)
- ETAA1 (ETAA1 activator of ATR kinase)
- ZYG11B (zyg-11 family member B, cell cycle regulator)
- CATSPERQ (catsper channel auxiliary subunit theta)
- RIMS2 (regulating synaptic membrane exocytosis 2)
- RBM38 (RNA binding motif protein 38)
- MRPL36 (mitochondrial ribosomal protein L36)
- MAP2 (microtubule associated protein 2)
- CAPRIN1 (cell cycle associated protein 1)
- SNX1 (sorting nexin 1)
- CARD10 (caspase recruitment domain family member 10)
- ZNF274 (zinc finger protein 274)
- DCPH1 (damage control phosphatase 1)
- SGO2 (shugoshin 2)
- FASTKD3 (FASTK mitochondrial RNA regulator 3)
- ALDH1A1 (aldehyde dehydrogenase 1 family member A1)
- ELL3 (elongation factor for RNA polymerase II 3)
- SCN2A (sodium voltage-gated channel alpha subunit 2)
- SYT16 (synaptotagmin 16)
- MTNR1A (melatonin receptor 1A)
- RUSF1 (RUS family member 1)
- RNF19A (ring finger protein 19A, RBR E3 ubiquitin protein ligase)
- PPP4R2 (protein phosphatase 4 regulatory subunit 2)
- MYSM1 (Myb like, SWIRM and MPN domains 1)
- DCBLD1 (discoidin, CUB and LCCL domain containing 1)
- PARP9 (poly(ADP-ribose) polymerase family member 9)
- RARB (retinoic acid receptor beta)
- PGRMC1 (progesterone receptor membrane component 1)
- FAAP20 (FA core complex associated protein 20)
- APEX1 (apurinic/apyrimidinic endodeoxyribonuclease 1)
- PROKR2 (prokineticin receptor 2)
- ZNF582 (zinc finger protein 582)
- PGBD4 (piggyBac transposable element derived 4)
- SLC22A6 (solute carrier family 22 member 6)
- CCR10 (C-C motif chemokine receptor 10)
- PPP1R9A (protein phosphatase 1 regulatory subunit 9A)
- SCAND1 (SCAN domain containing 1)
- CSTB (cystatin B)
- FRMD8 (FERM domain containing 8)
- FA2H (fatty acid 2-hydroxylase)
- CCDC167 (coiled-coil domain containing 167)
- GPR107 (G protein-coupled receptor 107)
- RWDD4 (RWD domain containing 4)
- UBL7 (ubiquitin like 7)
- CFAP221 (cilia and flagella associated protein 221)
- TNFAIP6 (TNF alpha induced protein 6)
- TICAM2 (TIR domain containing adaptor molecule 2)
- FBXO17 (F-box protein 17)
- NT5E (5'-nucleotidase ecto)
- TRPV2 (transient receptor potential cation channel subfamily V member 2)
- NDUFA5 (NADH:ubiquinone oxidoreductase subunit A5)
- MYO9A (myosin IXA)
- SERF2 (small EDRK-rich factor 2)
- C1QTNF4 (C1q and TNF related 4)
- COL5A3 (collagen type V alpha 3 chain)
- EGLN2 (egl-9 family hypoxia inducible factor 2)
- HS3ST5 (heparan sulfate-glucosamine 3-sulfotransferase 5)
- EHD4 (EH domain containing 4)
- NEXN (nexilin F-actin binding protein)
- ARHGEF5 (Rho guanine nucleotide exchange factor 5)
